Organism: Homo sapiens
Source: Harmonizome dataset LINCS L1000 CMAP Signatures of Differentially Expressed Genes for Small Molecules
Set type: small molecule perturbation
Association: gene-small molecule associations by differential expression of gene following small molecule perturbation
Measurement: gene expression by L1000 assay

Increased expression (39):
TSPAN8 CEACAM5 F3 ZBTB38 MSLN RASGRP1 CHL1 CORO1A IL7R CEACAM7 MEIS1 CAST VDAC1 TRBC1 ITM2C TRAC IGL GET1 CCND2 CCL5 ATP2B1 TTC3 1060P11.3 ABAT BASP1
PCK1 MAN1C1 GREM1 CXCL13 FABP1 AOPEP SUCLG2 CHN1 SEL1L3 IGKV1-5 MUC4 CXCL9 EBP IGKV4-1

Decreased expression (36):
ALCAM, ANO1, APOC1, CD36, CLCA2, CLDN18, CST6, CX3CL1, DEPP1, EEF1A2, EIF4G1, GAL, HEBP1, HK2, KRT14, KRT17, MMP2, MMP7, NLRP2, PIP, PROM1, RAB38, S100A7, S100A8, S100A9,
SCGB1D2, SCGB2A2, SLPI, SNX7, SPRR1B, STXBP2, TMEM45A, TNC, TPM4, VCAN, ZNF589

Set: BRD-K70642949_GSK-2334470_PC3_24_h_0.04_um
